Ponatinib_SNU-423
Homo sapiens, Harmonizome dataset Tahoe Therapeutics Tahoe 100M Perturbation Atlas

Ponatinib perturbation in SNU-423 cell line (Tahoe Therapeutics)

Set type: drug perturbation
Association: gene-drug perturbation associations by differential expression of gene following drug perturbation
Measurement: gene expression by RNA-seq

Increased expression (100):
GAPDH PABPC1 HLA-B MYH9 FN1 HSP90AB1 SPARC HSP90B1 EEF2 CADM1 ZNF292 LDHA VIM B2M RPS6 UGCG GOLGA4 RPS3 RPL23 RPS8 RPS12 TPT1 EEF1G NAP1L1 CALR
SOD2 ERO1A ENO1 SPTBN1 P4HA1 CANX ARRDC3 OGA PTMA SFTPA2 ADM FLNA YBX1 MXI1 PCBP2 ANLN PGK1 RPL26 HELZ OPTN ZMIZ1 RPL5 ANXA2 HNRNPA1 MYOF
TOP2A FTL NUCKS1 RPL36A RPL11 SQSTM1 RPLP2 MARCKS RPL35A MKI67 RPS13 TENT5A P4HB RPL12 RPL7 RPL37A RPL13A DDIT4 RPL19 LAMP2 RACK1 TGFBI WTAP DEK HMGA1
NT5C2 RPL7A EIF1 TMEM123 RPS19 RPS23 CNNM2 FHIP1A FTH1 UBC PNISR PRELID2 KDM3A ICAM1 HLA-A STC2 RPS2 RPS27A CTSD EPB41L2 DSTN MAP3K2 RPL36 SLC25A5 RPL6

Decreased expression (100):
- DCBLD2 (discoidin, CUB and LCCL domain containing 2)
- GLIS3 (GLIS family zinc finger 3)
- AKAP12 (A-kinase anchoring protein 12)
- IQCJ-SCHIP1 (IQCJ-SCHIP1 readthrough)
- CD44 (CD44 molecule (IN blood group))
- HMGA2 (high mobility group AT-hook 2)
- VCL (vinculin)
- BICC1 (BicC family RNA binding protein 1)
- PAPPA (pappalysin 1)
- VCAN (versican)
- ABCA1 (ATP binding cassette subfamily A member 1)
- ZBTB38 (zinc finger and BTB domain containing 38)
- IGFBP3 (insulin like growth factor binding protein 3)
- NABP1 (nucleic acid binding protein 1)
- AGAP1 (ArfGAP with GTPase domain, ankyrin repeat and PH domain 1)
- EXT1 (exostosin glycosyltransferase 1)
- TANC2 (tetratricopeptide repeat, ankyrin repeat and coiled-coil containing 2)
- IL1RAPL1 (interleukin 1 receptor accessory protein like 1)
- NAV1 (neuron navigator 1)
- PALM2AKAP2 (PALM2 and AKAP2 fusion)
- ITGA2 (integrin subunit alpha 2)
- FNDC3B (fibronectin type III domain containing 3B)
- PTPN12 (protein tyrosine phosphatase non-receptor type 12)
- ZSWIM6 (zinc finger SWIM-type containing 6)
- HDAC9 (histone deacetylase 9)
- ETS1 (ETS proto-oncogene 1, transcription factor)
- TFPI (tissue factor pathway inhibitor)
- SMAD3 (SMAD family member 3)
- PPFIBP1 (PPFIB scaffold protein 1)
- RAI14 (retinoic acid induced 14)
- PPARD (peroxisome proliferator activated receptor delta)
- CDH13 (cadherin 13)
- UBE2E2 (ubiquitin conjugating enzyme E2 E2)
- IMMP2L (inner mitochondrial membrane peptidase subunit 2)
- MAGI2 (membrane associated guanylate kinase, WW and PDZ domain containing 2)
- OSMR (oncostatin M receptor)
- NAMPT (nicotinamide phosphoribosyltransferase)
- CDCP1 (CUB domain containing protein 1)
- KYNU (kynureninase)
- PHLDA1 (pleckstrin homology like domain family A member 1)
- ITGA3 (integrin subunit alpha 3)
- VMP1 (vacuole membrane protein 1)
- GRIN2A (glutamate ionotropic receptor NMDA type subunit 2A)
- COL6A3 (collagen type VI alpha 3 chain)
- EGR1 (early growth response 1)
- RIGI (RNA sensor RIG-I)
- MSN (moesin)
- IER3 (immediate early response 3)
- SIPA1L1 (signal induced proliferation associated 1 like 1)
- PITPNC1 (phosphatidylinositol transfer protein cytoplasmic 1)
- ATP2B1 (ATPase plasma membrane Ca2+ transporting 1)
- EHBP1 (EH domain binding protein 1)
- EDIL3 (EGF like and discoidin domains 3)
- BTG1 (BTG anti-proliferation factor 1)
- EGFR (epidermal growth factor receptor)
- CLMP (CXADR like cell adhesion molecule)
- PALLD (palladin, cytoskeletal associated protein)
- MAP1B (microtubule associated protein 1B)
- ADAM12 (ADAM metallopeptidase domain 12)
- INHBA (inhibin subunit beta A)
- SLC4A7 (solute carrier family 4 member 7)
- MICAL2 (microtubule associated monooxygenase, calponin and LIM domain containing 2)
- CASK (calcium/calmodulin dependent serine protein kinase)
- EFNA5 (ephrin A5)
- NT5E (5'-nucleotidase ecto)
- RTN4 (reticulon 4)
- NR3C1 (nuclear receptor subfamily 3 group C member 1)
- FRMD4A (FERM domain containing 4A)
- DIAPH2 (diaphanous related formin 2)
- STC1 (stanniocalcin 1)
- GPC6 (glypican 6)
- CXCL8 (C-X-C motif chemokine ligand 8)
- FAM20C (FAM20C golgi associated secretory pathway kinase)
- SAMD3 (sterile alpha motif domain containing 3)
- EPAS1 (endothelial PAS domain protein 1)
- MAP3K5 (mitogen-activated protein kinase kinase kinase 5)
- NRP1 (neuropilin 1)
- SLC38A2 (solute carrier family 38 member 2)
- BCAR3 (BCAR3 adaptor protein, NSP family member)
- SUPT3H (SPT3 homolog, SAGA and STAGA complex component)
- GFPT2 (glutamine--fructose-6-phosphate transaminase 2)
- JMJD1C (jumonji domain containing 1C)
- TUT7 (terminal uridylyl transferase 7)
- TOP1 (DNA topoisomerase I)
- ZBTB20 (zinc finger and BTB domain containing 20)
- IFI16 (interferon gamma inducible protein 16)
- LHFPL2 (LHFPL tetraspan subfamily member 2)
- TGM2 (transglutaminase 2)
- HIVEP2 (HIVEP zinc finger 2)
- KPNA4 (karyopherin subunit alpha 4)
- IL1RAP (interleukin 1 receptor accessory protein)
- STK17A (serine/threonine kinase 17a)
- ABTB3 (ankyrin repeat and BTB domain containing 3)
- PLSCR1 (phospholipid scramblase 1)
- IGF2BP3 (insulin like growth factor 2 mRNA binding protein 3)
- SLC38A1 (solute carrier family 38 member 1)
- SRGAP1 (SLIT-ROBO Rho GTPase activating protein 1)
- MYO9A (myosin IXA)
- SPRED2 (sprouty related EVH1 domain containing 2)
- RGS17 (regulator of G protein signaling 17)
